# ALDH1A2_KO_GDS4836_289_mouse_posterior embryonic brain

Organism: Mus musculus (genes given as human orthologs)
Source: Harmonizome dataset GEO Signatures of Differentially Expressed Genes for Gene Perturbations
Set type: gene perturbation
Association: gene-gene associations by differential expression of gene A following perturbation of gene B
Measurement: gene expression by microarray

Increased expression (271):
SHOX2 VGLL3 EMP1 TGFBI KRT86 FZD1 BMP2 TRPC1 TMEM45A SDR39U1 CDX2 AQP7 UPK1B LRRC17 MMP9 SLAIN2 COX4I2 CRYGC GEM TWIST2 SNAI2 ERO1A MGARP FBXO15 SPECC1L
ARF3 PLAC1 TDRD3 PPP1R37 CD44 ZNF25 STAG3 HAND1 SMARCA1 PRNP FNTB CCN4 PON3 RNASE9 PLEKHH3 KCNE3 PHPT1 CRBN VCAM1 CYP11A1 FRZB BLM ITM2A STC1 SEC11A
SMAD3 PEX1 PLAG1 A2M VLDLR SGK2 SPARCL1 KLHDC8A SMARCA2 ERBB4 KDM5D HAND2 EGLN3 TRNP1 ACTR1B IAPP ADAMTS9 PCSK6 AHNAK NDUFA3 ALDOC RGS5 SMYD1 LMLN PFKP
OR5W2 PDZRN4 HLA-DRB5 ADGRL4 MAGED2 PHLDA2 GNAO1 CERS5 RPL27A SAMD7 OTX2 OR5AU1 SPAG16 CNNM1 NRDC ALPK3 ZNF253 MAN1B1 ACMSD HHEX PIK3IP1 MRC1 MMP1 PFKFB3 PLAC8
LPAR6 RTL8C BNIP3 HOXD9 ATP5PO HSP90AB1 LGI1 TBX6 AVIL SLC44A4 AFTPH CAND2 ADGRB3 HOXC10 ZNF286A MKI67 SERPINB9 HOXD1 GZMH SMC1A EMP2 PRELID2 NDRG1 KIF4A ANXA2
STC2 CTSO OR6F1 NUPR2 RDH13 UNC5C KHNYN TRIM71 NUPR1 PRSS35 TAC3 WNT2 CREBRF ITGA2B PRR19 ME1 NDRG2 DGAT2 CYP17A1 TFR2 BLVRA P4HA2 HOXC9 LIPK COXFA4L2
CCNG2 SERINC2 TMED4 CREBZF CDC42EP1 GUCY1B1 ADAM19 ENO2 LONRF3 HOXD8 HRH4 POSTN DAAM2 MMS22L ESYT1 KCNJ5 POLQ DDX3Y COL12A1 WIPI1 CAPN6 HINT1 MRPL52 ASB12 LAMA4
EXOC3L4 LOC728392 RRAS PLEKHA2 OLFM2 PLOD2 AMPH FBXO7 CREB1 HTRA1 PLET1 COL1A1 KDM7A BCL2L11 GEMIN4 DDIT4 CCDC160 PGM1 CD19 HOXC6 EGFR DGKK GCDH COPS9 PDE9A
MAGEL2 KIF7 SMTNL2 PLPPR5 CPD CSNK1A1 MYO1E S100A6 CDYL TM9SF2 RORA CIART CPA6 WDR19 NPBWR1 GRM6 CDC40 POPDC1 RNF213 FEZF1 ATCAY NKAPL HOXA9 CAV1 MCPH1
UTS2 HOXA10 NEXN TBX4 MYH7 S100Z BHLHE40 TMEM258 NKIRAS1 PLD5 PDK3 TBX20 CCR8 EPAS1 ADM FREM2 CORO2A DES SNRNP27 AUTS2 PITX1 EGR2 TMEM119 RPRM FAM184A
KCNF1 TMX3 AKT1 PPP1R3C GPR50 ATP6V0A2 FOXI1 GPX5 RESP18 ARR3 MINDY4 SLC6A15 CCDC80 CAPG ANKRD37 DYNLL1 FAM114A1 YWHAQ HEY2 EFNA1 CDX4

Decreased expression (206):
ABCB6, ACTR6, ADAM30, ADAMTSL1, ADH1C, AGBL1, AGBL2, AJAP1, ANKS3, AOC2, APBA2, ARB2A, ARG1, ASCL1, BCKDK, BLCAP, BORCS5, BRD2, CA7, CARMIL3, CASP2, CATSPER3, CCDC177, CCNB1IP1, CD300LB,
CD8A, CDKL2, CDX1, CES5A, CHKB, CHRNA3, CIMIP4, CLTRN, CNST, CPN1, CR2, CRABP2, CSF2RB, CSN3, CST11, CTH, CXCL13, CYBRD1, DACH1, DBX1, DDHD2, DEFB119, DERL2, DHRS3, DMRT2,
DRAXIN, DTX4, DUS2, DYM, EDARADD, ELAVL3, EMX2, ENDOU, EXOC3L1, FAM76B, FAP, FBXO44, FBXO45, FGF18, FGFBP3, FOSL2, FOXD1, GABRG1, GAK, GALNT11, GALNT2, GCKR, GIGYF2, GJA5, GLRA1,
GNRHR, GPR180, GPRIN2, GTF3C2, HAL, HAUS5, HNF1B, HOXA1, HSF4, HTR2B, IFIT1B, IL19, ITGA4, KCNB2, KERA, KIF2B, KLHDC3, KRT5, LAMA1, LDHAL6B, LGR5, LHX1, LRRC32, LRRN1, LRRTM3,
MANF, MAP2K4, MAPK9, MAT2B, MEOX1, MEOX2, METRN, METTL4, MINAR2, MINDY1, MRPL20, MYF5, MYO1F, NDUFAF1, NETO2, NEUROD4, NEUROG2, NHLH1, NHP2, NKX2-8, NKX3-1, NRCAM, NUDT12, NUS1, NXF3,
OAF, OLIG2, OR4F15, OSBP2, OVCH2, P2RX2, PAX6, PCSK9, PDE7A, PHOX2B, PIK3CB, PINX1, PITPNA, PNKP, POLE, POLH, POU3F2, PPP6R3, PRDM13, PRSS42P, PSMB9, PTPRZ1, RAB5A, RAD51C, RARB,
REL, RHBDD2, RNF148, RRM2B, RSKR, SAP30BP, SBDS, SCG3, SCUBE2, SCUBE3, SDCBP2, SIM1, SIX6, SKA2, SLC16A12, SLC25A41, SLITRK6, SNX10, SPSB4, SRRM4, STK32A, STRA6, SUMO3, SYAP1, TACC2,
TCF15, TEX101, TFF3, TLCD2, TMEM121B, TMPRSS15, TNFSF18, TNRC6A, TRAM1L1, TRIM63, TRMT61A, TSC22D2, TSHZ1, TTC9, TTPA, UBA5, UBE2G1, UNC5A, VAPB, VIRMA, VPS53, WBP2NL, WFIKKN1, XDH, ZBTB43,
ZFHX4, ZIC1, ZNF420, ZNF513, ZNF639, ZP1

Study: GDS4836
Link: http://www.ncbi.nlm.nih.gov/geo/query/acc.cgi?acc=GDS4836
